Organism: Homo sapiens
Source: Harmonizome dataset CMAP Signatures of Differentially Expressed Genes for Small Molecules
Set type: small molecule perturbation
Association: gene-small molecule associations by differential expression of gene following small molecule perturbation
Measurement: gene expression by microarray

Increased expression (100):
A2M, A4GNT, ALDH4A1, ALDOB, ANKRD12, ANP32A-IT1, AOC3, AP1S1, APOBEC3C, ARVCF, BAIAP3, BAX, BUB1, C11orf16, CAPN5, CD7, CEMIP, CFAP410, CHST8, CIC, CUZD1, DHX34, DICER1, DIO2, DNAJC16,
EDIL3, EGLN3, EHBP1L1, FFAR2, FLJ11292, FN1, FZR1, GAST, GGT1, GMPR, GPM6B, HDAC7, HLA-DMA, HLA-DQB1, HOXA10, IFT25, IL2RG, KAZN, KIAA0319L, KRT15, LTB4R, MAST2, MEF2D, MINK1, MUC1,
MYOF, NBL1, NF2, NFKBIB, NSD3, NUP54, OAS2, PCSK6, PDE1C, PDE4C, PDLIM5, PIDD1, PPFIA3, PSD4, RGS10, RNF17, RNF39, RPH3A, RPL35A, RSPH14, S100A9, SH2D3A, SIGLEC6, SIM2, SIRT5,
SLC12A6, SLC2A1, SNTA1, SPEF1, SSPN, ST3GAL5, STMN1, SYT2, TFF2, TFPI, TM4SF1, TNFAIP2, TNFRSF25, TREX1, UNC93B1, WIZ, WSCD1, XDH, YIPF2, ZC2HC1C, ZFAND5, ZNF250, ZNF3, ZNF639, ZSWIM1

Decreased expression (98):
ABHD3 ACSF2 ARB2A ARL15 ASPSCR1 B3GNT2 BGLAP BICRA CALCOCO1 CBX7 CDK3 CHRM3 CHST10 CLDND1 CWF19L1 CYB5R1 DBF4B DFFB DNAJC24 EHMT2 ENTREP1 ETAA1 F3 FAM50B FOCAD
GALT GLI3 GNE H1-0 HPS6 HSPA1L IPO8 IRAK4 IRF9 ISYNA1 KCTD7 KLHL27 LAMA3 LOC390998 LPXN LZTS3 MAN2C1 MGMT MINDY3 MITF MPI MUL1 MXD3 NAGPA NES
NIPAL2 NPFFR1 ONECUT2 OSMR PALS1 PC PDZD8 PILRB PIM1 PLEKHO2 POLR1F PPM1E PPP1R3C RAB30 RHPN1-AS1 RIPK1 RNASEL RNF126P1 RPUSD2 SERPINA5 SH2B3 SIRT2 SNORA21 SP1 STAG3L1
STK16 STX1A TEDC2 THBS3 TLE5 TMEM121 TMEM184C TOP6BL TRAIP TRPV1 TTLL1 TTPAL ULBP2 VPS33A ZBED8 ZBTB44 ZDHHC11 ZNF10 ZNF143 ZNF16 ZNF211 ZNF862 ZSCAN31

Gene set: hydrocotarnine-2765
